Organism: Homo sapiens
Source: Enrichr library Kinase Perturbations from GEO
Set type: genes differentially expressed after knockdown, knockout, mutation or overexpression of the named gene
Resource: http://www.ncbi.nlm.nih.gov/geo/

Up-regulated or higher (300):
RGS10, FBXL3, GIMAP1, RGS16, ITM2B, PTP4A2, HERPUD2, GRN, FIG4, VPS52, STK24, IFT20, ABCD4, CDS2, STX7, NCOA1, YBX3, FAM217B, PNPLA8, ALDH6A1, DECR1, SMAD7, PPIL3, CLDND1, SWI5,
SGSM2, PRKAG1, AKAP9, MTPN, PTTG1IP, AKAP12, IFT57, RNF214, ZBTB44, DEPP1, PRXL2A, EIF3E, CREBRF, SIPA1L2, TAPT1, GPX4, HLA-E, DPP8, FAM13B, CDK6, METTL3, TRADD, TMED4, RPL11, ALOX5,
HELZ, MME, TP53TG1, KAT5, CYLD, BTK, RPL15, HECA, EIF3L, KLF12, TIPARP, AACS, AFF4, LHX3, ACOX1, PGLS, ATF6, ST3GAL5, TCF4, TUBA1A, DENR, LEMD3, PRKCB, NCK2, SNHG6,
RPL22, MYO9A, VNN2, PILRB, LRP5L, SLC2A1, ZKSCAN1, TSG101, S100A10, ANKRD49, ZC3H8, ZBTB48, FNBP1, RAB2B, INTS6, ARGLU1, AMIGO2, C2orf68, GCN1, BEST3, KANSL1, BIRC2, PELI2, LCMT1, TMEM263,
SLC9A7, ZYG11B, RPS11, CYFIP2, SUMF2, FEZ2, NOA1, ID3, LYST, NBR1, TCF3, TRIM44, FOXP1, OPN3, TTC17, DUSP22, ABCC5, ERO1B, IGF2R, VMA22, MAT2B, CSTPP1, NSMCE1, EIF3G, JMJD1C,
EFHC1, TFDP2, SYK, SLC38A9, APLP2, CD59, TSC22D3, KDM3B, ARID4B, RRM2B, SLC44A1, C3orf62, PIP4K2A, TERF2IP, IGF1R, ADPRM, OGT, SPPL2B, GFUS, TARBP1, RIPOR2, PAQR6, TADA3, MOSPD2, ERMARD,
FAM221A, BLCAP, PAN3, KIFC2, UBE4A, ANAPC4, NT5C2, ADA2, ZNF791, SURF1, TMEM128, ANKRD10, ZBTB5, TSEN34, VPS26B, ADD3, ARHGEF6, FYRD1, TMEM127, TECPR1, SPG7, PHKA2, RNF13, MXI1, RPL8,
MFF, AP3B1, CLK2, CCDC90B, TTC14, NARF, TMEM184C, ERCC1, IFT52, PMAIP1, MAD1L1, CEP19, ZNF266, SLC25A6, HLA-DRA, SNHG32, UBFD1, TBCC, CHST15, PAN2, GADD45A, YPEL5, GBA2, RPS3, SVBP,
NKAPD1, ZNF394, RSRP1, ATP5F1C, CSNK1G3, ZSCAN29, ADAM17, KLF2, ZC3H13, PLCL2, DCAF5, ANKRD16, HP1BP3, ZNF189, BTG1, ZC3H14, TOMM20, PPP1R12A, DOCK10, CSNK1E, RNF213, ITSN2, TAGAP, BMPR1B, ALDH9A1,
CXCR4, KHNYN, REXO2, SERINC3, FCHO2, PAIP2, LYRM1, YIPF1, C9orf85, CCNI, ZNF22, IFT46, CCNL1, PSAP, MYOCD, KLHL2, KLHL21, KLF6, TNFAIP3, SMDT1, TMEM43, FAM8A1, FCMR, RMC1, CUX1,
ZFC3H1, ENPP3, MGME1, RPL28, VCPIP1, TAX1BP1, NUDT7, ITFG2, PCYOX1L, EXOC7, MXD1, ZBTB33, RPLP2, TAF1D, ZFAS1, RASSF4, MCTP2, ING4, PCMTD1, RPL3, ERLEC1, MFSD8, RHOBTB3, MTR, KIZ,
RNF10, KANK2, RPL14, PAAF1, EXOSC4, PABPC1L, NEAT1, MED13L, ZNF776, CSTB, CBLB, SQOR, CDK13, SMAD1, MAP1LC3B, NOL9, AP2A2, ATP8A2, GUCD1, CLK1, INTS3, FOXJ3, TRIB2, ENOX1, GSKIP

Down-regulated or lower (300):
EPS15L1, CCNE1, NAA20, ARPC5L, FDFT1, MRPL37, IMP4, GPATCH4, SNRNP40, WDR3, SLC25A4, NAMPT, GAPDH, DRG2, RASSF2, MANEAL, CISD1, RPP40, PAG1, MAIP1, LARP4B, GRWD1, RFC4, POLA2, CDC45,
VRK1, IMMT, ZNF668, SLC25A12, TRMT10C, NSD3, PRELID1, NOL7, PIK3AP1, HNRNPA3, POLE2, GINS1, METTL5, SLC2A5, GLO1, TMUB1, UVRAG, ACY3, RAB5IF, BCCIP, RPUSD3, SUMO3, NTMT1, ALYREF, MEF2C,
VKORC1L1, CLPP, HSPA5, MSI2, MRPL21, COMMD9, KPNA3, EBP, ARPC2, UBL4A, ATP5MC1, NUDT9, ILF2, ORC1, GEMIN6, YARS1, ADPRS, DCUN1D5, MRPS28, UTP11, TSN, ACOT7, ENOSF1, SCAF4, RFC1,
GGA2, MANF, WDR36, RUVBL2, DHX15, MACC1, INTS13, HADH, MYDGF, UTP20, NMD3, BAG2, RPRD2, SF3A3, STOM, HMGCR, COA6, TIMM50, MRPL15, SLC22A13, DHX9, ISG20L2, PREB, ANAPC5, ZNF232,
UBIAD1, PSMA7, CEP41, POGK, IDH2, MFNG, DTYMK, SLBP, SCMH1, TTC7A, NEK6, MTHFD1, CCDC86, EIF2S1, CMC2, GGCX, GNG7, CDCA5, IRF2BP2, UTP3, SNAP47, CFAP20, MAD2L2, FADS1, CEP72,
B3GALT6, CCDC51, ATOX1, DKC1, STRBP, TSR1, MRPL1, KEAP1, POLA1, PNPT1, MRPL34, ERCC6L, IQCB1, C12orf75, PTTG1, RANGRF, SYNCRIP, DESI1, UBAC1, GYPC, KMO, EIF2B3, NOL10, PPP1R11, R3HCC1,
TIMM23, BID, QKI, FARSB, DAGLA, MRPL16, HMBS, NCAPH2, MALSU1, PSME3, PLOD3, SRPRA, DNAJA2, TRIAP1, CACYBP, ZNF331, PDIA6, LPXN, CCDC69, RFC2, TFEB, AEN, CEBPG, NKRF, TPRKB,
SNRPC, RAD23B, SCO2, SNRNP25, PNP, UQCC4, MRPS22, NOP16, POLR1F, ENSA, GGH, MRPL39, BCL2L12, EIF4A3, CDC6, C11orf24, SHCBP1, MRPS2, THAP11, HPRT1, PKIG, CYCS, CCDC137, TMEM97, GARS1,
DDX39A, LARP1, UQCC5, COPS3, SEC11C, RPL27A, GRB2, MIMS1, DNAJA3, DNTTIP1, FAM162A, GADD45B, WDR43, TUBA4A, BRPF1, LRRC32, GORASP2, MAPK1IP1L, PIN1, CCDC59, DCPS, DLEU1, SLIRP, NXT1, ODC1,
CTPS1, TXNDC17, CCT2, ATP2A3, SAAL1, ALOX5AP, COPRS, SUZ12, TXNDC9, MRPL22, CDC25A, PCNA, MCM4, PDIA4, FBXO41, VPREB3, MSMO1, DDIAS, CENPV, MRPS15, UBC, SLC3A2, ZFAND2A, CRELD2, PAICS,
NCF4, NDUFS6, TRUB2, GINS2, CDK5, MRPS34, PUS7, ID2, NIFK, MRPL4, HSPA14, NDUFA8, NIPA2, RAD51C, AIMP2, ACP1, CUTC, PTS, GLRX2, MRPS7, CISD2, NDC1, RAE1, PGK1, SDF2L1,
WDR74, STIP1, NTPCR, CTSC, DUT, PPRC1, CTCF, BLNK, DANCR, ARL3, NFE2L2, SET, NGDN, UBE2J1, GMNN, RELT, DHCR7, MARS1, CEP85, PSMD14, LYAR, INTS5, HAUS1, ELP6, SARS1

Set: SYK_druginhibition_282_GSE43510
Study: GSE43510
